Set: BF-94-GX05_1uM
Species: Homo sapiens
Database: Harmonizome dataset NIBR DRUG-seq U2OS MoA Box Gene Expression Profiles
Description: Dose=1uM (Novartis)
Set type: drug perturbation
Association: gene-drug perturbation associations by differential expression of gene following drug perturbation
Measurement: gene expression by RNA-seq

Increased expression (10):
APRT RPL18A HSPB1 TMEM109 RPS29 RPS15 C5orf46 RPL37 CSNK2B FAU

Decreased expression (6):
NFKBIA, LRRC37B, RXYLT1, ZMPSTE24, IFNGR1, MYL6
